Set: CC-15-HU70_10uM
Species: Homo sapiens
Database: Harmonizome dataset NIBR DRUG-seq U2OS MoA Box Gene Expression Profiles
Description: Dose=10uM, {3-(3-Bromo-phenyl)-2-[(furan-2-carbonyl)-amino]-acryloylamino}-acetic acid, ADAM12 gene inhibitor targeting ADAM12 (Novartis, 2270052)
Link: https://pubchem.ncbi.nlm.nih.gov/compound/2270052
Set type: drug perturbation
Association: gene-drug perturbation associations by differential expression of gene following drug perturbation
Measurement: gene expression by RNA-seq

Increased expression (4):
PPDPF RPL31 MT2A APRT

Decreased expression (1):
- TTYH3 (tweety family member 3)
